Liver RNA M11 Module (Greenyellow) PMID26900923
Mus musculus, Enrichr library HDSigDB Mouse 2021

Study: PMID:26900923
Set type: gene signatures collected for Huntington's disease research
Resource: https://www.hdinhd.org/

Genes (348):
Ccdc57, Aopep, Snhg3, Por, Macir, Slc37a4, Cln8, Noct, Zbtb16, Qtrt2, Parp16, Gadd45g, Rasgef1b, Pygl, Slc16a12, Golim4, Ptp4a1, St3gal5, Fbxo31, Slc16a10, Spring1, Tas1r1, Acaca, Mthfd1l, Fhad1,
Tat, Gpr17, Plk3, Ldb1, Pck1, Herpud1, Per2, Isca1, Adarb1, Cebpb, Cebpd, Ubr2, Poc1a, Cpt1a, Osbpl5, Fam120b, Lonrf1, Dync2h1, Spata2l, Alpl, Mknk2, Smarca2, Tead1, Slc25a44, Sfrp5,
Rhobtb1, Dcaf13, Paics, Rusc2, Coq10b, Hgsnat, Slc25a27, Eif1, Ankrd12, Tpd52l2, Hmox2, Susd6, Lipg, Mapk12, Sf3b1, Dnmbp, Gys2, Fmo3, Nrg4, Ahcy, Arhgef26, Krr1, Slc25a32, Yod1, Mknk1,
Aco2, Slc29a1, Nlrp12, Il15ra, Cyp39a1, Tsc22d3, Atp10d, Mpzl2, Sec23a, Smarcd2, Gbe1, Afg3l2, Enpp2, Upp2, Mir3064, Tcim, Ppat, Ccne2, Lpin2, Pim3, Atg14, Aifm2, Pex26, Vps13a, Lrp4,
Efhd2, Tmem50a, Usp2, Prr3, Nr1i2, Dgat2, Dyrk3, Rasd1, N4bp2l1, Tmem97, Cdk3, Ppl, Cdk18, Foxo1, Smap1, Itch, Col27a1, Per1, Slc25a29, Cipc, Bcl2l1, Sec24a, Asl, Tmem100, Uqcc1,
Ppip5k2, Mtfr1, Tkt, Camk2b, Omd, Map3k6, Ncoa4, Hlf, Susd1, Arid5b, Rab4a, Hif3a, Thrsp, Brca1, Ttc23, Lsm3, Fads2, Apbb3, B3gat2, Pfkfb1, Gtf2a2, Tkfc, Ubxn2b, Atl2, Syt4,
Mir27b, Srsf4, Ivns1abp, Ahr, Gfra1, Rnf169, Riox1, Maco1, Pabpc4, Ctsf, Lmo7, Plce1, Ccdc183, Elovl6, Srsf11, Mtrr, Tspan4, Rxra, Myom1, Flot2, Dnajb6, Il1r1, Pklr, Pik3c2a, Sema6b,
Homer2, Ap3m1, Fam47e, Eif4ebp3, Nr1h4, Ccnt2, Acly, Wsb1, Tmc7, Ddx5, Rorc, Rev1, Pptc7, Fmo1, Chac1, Nrbp2, Gde1, Slc25a13, Slc25a47, Lpin1, Nucks1, Usp33, Macroh2a2, Synm, Riok2,
Amigo2, Map3k5, Nt5c2, Fgf1, Mbd1, Hopx, Pcmt1, Gpd1l, Mfsd2a, Acacb, Csnk1g3, Il12rb1, Gja4, Mbnl2, Rbm48, Rrm2, Sod2, Nmrk1, Gin1, Ccpg1, Mtss1, Ptgfr, Nhlrc2, Pdxk, Glrx,
Arrdc2, Khk, Pgm2l1, Tro, Fes, Klf15, Klf13, Tbc1d8, Slc31a1, Dnajb4, Fam107a, Map2k6, Slc15a4, Rapgef4, Cdip1, Hdhd2, Ddit4, Gnl1, Aldob, Elk1, Sbk1, Rufy4, Ak4, Jaml, Kcnk5,
Cnot12, Nfkbia, Ciart, Kalrn, Ifrd1, Rhbdd2, Adrb2, Zfyve9, Frmd4b, Mast3, Slc17a8, Slc5a6, Wee1, Alas1, Parp4, Dclre1b, Baiap2l1, Irf2bp2, Sdc4, Furin, Vac14, Ip6k2, Fastkd1, Amn1, Hcn3,
Mafb, Atp23, Lingo4, Etnk2, Mir324, Abcd4, Arl4d, Ralgapa2, Zxdc, Trak1, Fkbp5, Morc3, Hspa2, Epas1, Tef, Cul4a, Adipor1, Slc1a2, Ripk4, Slc39a14, Pitpnc1, Synj2, Bnip2, Pfkfb2, Fam234b,
Odad4, Lims2, Slc38a9, Rlf, Hspb7, Slc10a6, Cidec, Slc38a2, Syde2, Dhps, Stk35, Errfi1, Hivep2, Fads1, Tnfrsf1b, Igfbp1, Gpt2, Nampt, Tnnc1, Marveld1, Tob2, Ak2, Plin4, Angptl4, Fmo2,
Azin1, Ell2, Myo1e, Crcp, Rcan1, Pfkfb3, Smoc1, Piwil2, Uvrag, Lmod2, Cpeb2, Fmo5, Cfap100, Hs6st1, Mycn, Rnaseh2b, Fasn, Chn2, Ttll8, Snw1, Selenop, Bcas3, Psmd9
